# CPC014 ASC 24H-BRD-K39944607-10.0

Organism: Homo sapiens
Source: Enrichr library LINCS L1000 Chem Pert
Set type: genes differentially expressed after treatment with a drug or compound
Resource: https://clue.io/

Up-regulated or higher (118):
ABAT ABCA1 ABCF1 ACKR4 ADAM28 ADAMTS7 ADAMTS8 ADAMTSL3 ADARB1 ADSS2 ANGPT2 APOA1 AQP1 ARHGAP33 ARHGAP6 ATF6 ATF7IP ATG9A ATP8B2 BDH2 BICD2 BLCAP BMP7 CAD CBR3
CD46 CDC45 CDY1 COG7 COPA CORIN CSF3 CTBP2 CTC1 CYB561 CYP2B7P CYP2C18 CYP2R1 DAP DCUN1D4 DEPDC5 DHX15 DIAPH2 DMWD DNAI2 DNAJC24 DNPEP DOC2B DSP ELK4
EN1 ERG FECH GABBR2 GABRP GRIP2 GYG2 GYS1 HAX1 HBB HCG4B HELZ HNRNPH2 HTATSF1 IER3IP1 IFNA14 IGFBP1 IPO13 IPO7 IQCH ITGA2 ITIH4 KCNA2 KRAS LINC00588
LMX1B LRRC41 MAT2A METRN MPP3 MTMR8 MZF1 NPC1 NR2E3 NUP42 PAX8 PDE4DIP PIP4K2B POLR1HASP PPID PSMA1 PTK2 PTPN21 PUS7L RAB3GAP2 RETSAT RLBP1 RUNX1 SLC14A2 SMAD3
TCF12 TIMP2 VGLL4 WASHC3 WASHC4 ZFAND5 ZNF132 ZNF839 ZNF84 ZNF93 ZNHIT1 ZNRF4 ZP2 ZPBP ZRSR2 ZSCAN12 ZZEF1 ZZZ3

Down-regulated or lower (164):
ABCB6, ACTG1, ACTR1A, ADAM20, ADCY1, ADH5, ADM, APBB2, APMAP, APOC4, ARHGAP25, ARHGEF3, ARNT, ARNT2, ASPH, ATP2C1, ATP6V0E1, BBS10, BCR, BFAR, BTG2, BUB1, C11orf71, C14orf93, CA12,
CA14, CA5BP1, CACYBP, CADM3, CALCRL, CALD1, CARD10, CATSPERB, CAV2, CAV3, CBFA2T2, CBLL1, CBS, CCL18, CCL5, CCNI, CD300A, CD33, CDC14B, CDC20, CDH6, CDK2, CDKL3, CDKN2A, CDX4,
CETN3, CFDP1, CHN2, CIZ1, CLDN18, CLTA, CLTB, COASY, COPZ2, CREB1, CRYGA, CRYGB, CYP39A1, DAB2, DCC, DDX19A, DGCR6L, DHRS7, DHX29, DLEC1, DMPK, DNAJC9, DNM3, DOCK9, DPM3,
DSG2, DUSP3, DYNC2LI1, EDA, EHMT1, EIF5B, ENPP1, EVA1B, FCAR, FGA, FGF2, FMO1, FN1, FNDC3A, FUBP1, FZD1, FZD4, GADD45B, GFAP, GJB5, GLP2R, GLUL, GPATCH4, GRB10, H3C3,
HACD3, HERC2P3, HERC5, HGF, HLA-DRA, HLF, HPRT1, ICAM3, IFNA2, INF2, ING1, ITFG2, ITM2B, JUN, KCNH6, KIAA0753, KIRREL1, KIT, KLHDC10, LGALS4, LRRC15, MAMLD1, MAP4K4, MFSD1, MICALL1,
MSH6, MYDGF, NAXD, NCK2, NFKB2, NOTCH1, NPBWR2, NRF1, OTUB1, P4HB, PAK4, PLA2G15, PLOD3, PMP22, PPIA, PRR7, PSMG1, PSTPIP1, PYGL, RAC2, RETREG2, REX1BD, RFC2, RNASEH2A, RPS6,
RPS6KA1, RRP8, SH3BP5, SKP1, SPP1, SUB1, TMEM230, TPD52L2, TPI1, TRIM13, USP14, WDR83OS, ZMYM2, ZNF75D
